Organism: Homo sapiens
Source: Enrichr library LINCS L1000 Chem Pert
Set type: genes differentially expressed after treatment with a drug or compound
Resource: https://clue.io/

Up-regulated or higher (12):
APOE, FOXM1, PROM1, MVB12B, HUS1, PPWD1, ING1, TJAP1, ITGB3BP, PREPL, TMEM109, KAZALD1

Down-regulated or lower (6):
- RRP1B (ribosomal RNA processing 1B)
- ASMT (acetylserotonin O-methyltransferase)
- BAHD1 (bromo adjacent homology domain containing 1)
- NMT1 (N-myristoyltransferase 1)
- BABAM2 (BRISC and BRCA1 A complex member 2)
- BBS4 (Bardet-Biedl syndrome 4)

Gene set: CPC015 MCF7 6H-vincamine-10.0
